Organism: Homo sapiens
Source: Enrichr library LINCS L1000 Chem Pert
Set type: genes differentially expressed after treatment with a drug or compound
Resource: https://clue.io/

Up-regulated or higher (27):
- REEP4 (receptor accessory protein 4)
- ASMTL (acetylserotonin O-methyltransferase like)
- HNRNPA3 (heterogeneous nuclear ribonucleoprotein A3)
- CNOT4 (CCR4-NOT transcription complex subunit 4)
- BNC2 (basonuclin zinc finger protein 2)
- CREB1 (cAMP responsive element binding protein 1)
- SYNGR3 (synaptogyrin 3)
- CASKIN2 (CASK interacting protein 2)
- ITGA8 (integrin subunit alpha 8)
- DMWD (DM1 locus, WD repeat containing)
- ELOVL6 (ELOVL fatty acid elongase 6)
- JMJD7 (jumonji domain containing 7)
- ARID1A (AT-rich interaction domain 1A)
- RPAP1 (RNA polymerase II associated protein 1)
- GNAT1 (G protein subunit alpha transducin 1)
- ACTL7A (actin like 7A)
- MBNL1 (muscleblind like splicing regulator 1)
- IPO9 (importin 9)
- COMMD8 (COMM domain containing 8)
- AASS (aminoadipate-semialdehyde synthase)
- VAV3 (vav guanine nucleotide exchange factor 3)
- PTK2B (protein tyrosine kinase 2 beta)
- ALMS1 (ALMS1 centrosome and basal body associated protein)
- ADM (adrenomedullin)
- ADAM17 (ADAM metallopeptidase domain 17)
- ALDOB (aldolase, fructose-bisphosphate B)
- TBC1D1 (TBC1 domain family member 1)

Down-regulated or lower (25):
ACTG1, ADCK2, ALDH9A1, ALDOA, ANAPC5, APOOL, ASGR2, BCAT1, BCL6, BTBD7, CD300A, CD59, CLEC1B, GABBR1, GNRHR, HFE, NET1, NPM1, NR0B1, PRG4, PSMA7, RPL23AP32, SASH3, SYNRG, URI1

Gene list: CPC009 MCF7 6H-BRD-K53579868-10.0
